Organism: Homo sapiens
Source: Enrichr library LINCS L1000 Chem Pert
Set type: genes differentially expressed after treatment with a drug or compound
Resource: https://clue.io/

Up-regulated or higher (86):
ABR, ACOX1, ADAMTS7, ADCY9, AKAP13, APOE, ARHGAP19, ARHGAP32, ARHGAP33, ATXN2L, C11orf71, C2CD2L, CADM4, CCDC144A, CCDC59, CCDC91, CCL17, CCND2, CDH6, CDKL3, CHD8, CLTB, CNOT3, CNOT8, COL4A3,
COLQ, DCAF11, DECR2, DGCR6L, DHRS7, DOCK6, EIF4ENIF1, EIF5A, ERBIN, GNG5, GRK6, HNRNPA3, HUS1, IER3IP1, IFI44L, IFT81, IGFALS, IL1R1, IL22RA1, IL27RA, ITPR1, JUN, KLK13, LAMA1, LILRB3,
MARF1, MAU2, MFNG, MRPL24, MTCL1, NFIB, NOS2, NOTCH2, NOX1, NPAS1, NPM1, NR1H2, NR2F6, NR4A3, NRG1, P4HA2, PATJ, PLS1, PPFIBP2, PPIA, PRCP, PRY, PTPN22, SHB, ST3GAL6,
TAF1A, TCF12, TGM2, TM9SF1, WFDC8, XBP1, ZKSCAN4, ZWILCH, ZWINT, ZXDB, ZXDC

Down-regulated or lower (104):
ABCA5, ABCA6, ABCF1, ACSBG1, ADH5, AICDA, ALX3, AMACR, AMDHD2, ANO1, ANO2, ANXA5, AP1M2, APPBP2, ARHGAP25, ARPC2, ARRB2, ASB1, ASIC2, ASPN, ATG9A, ATP6V1C1, BHLHE40, BHMT, BMP7,
BNC1, BSPRY, BTG3, CA4, CACNB1, CARMIL1, CASP3, CASP6, CBR3, CCHCR1, CCL5, CCND3, CD48, CD84, CDC25B, CENPC, CENPM, CEP131, CIB2, CNIH1, CREB3L1, CREBL2, CREBZF, CRISP3, CRK,
CYP27B1, DEPDC1, DEPDC5, DMAC2L, DNAI2, DOC2B, ECHDC1, EDNRB, EGFR, EML3, EPHA3, FAM149B1, FDFT1, FN1, FOXG1, GOSR1, HCG4, HDAC6, HDGFL3, HEG1, HFE, HS3ST1, HSPH1, IGHM, INPP1,
IPO13, JMJD6, KAT6A, KPNA6, LAX1, LDLR, MAP3K12, MAPKAPK2, MTERF3, NNT, NPEPL1, NUS1P3, OR2W1, PNMA2, PRKAR1B, RAB11FIP2, RAC2, RECK, RFX5, RPL39L, RUVBL1, SESN1, SH3BP5, SKIC2, SLC25A14,
STAT5B, TMCO1, TWF2, WASHC5

Gene list: CPC020 A375 6H-mitoxantrone dihydrochloride-10.0
